Organism: Homo sapiens
Source: Enrichr library RummaGEO DrugPerturbations 2025
Set type: genes differentially expressed after treatment with a drug or compound
Resource: https://rummageo.com/

Up-regulated or higher (15):
- CATSPERD (catsper channel auxiliary subunit delta)
- P3H2 (prolyl 3-hydroxylase 2)
- RSPO1 (R-spondin 1)
- IDH1 (isocitrate dehydrogenase (NADP(+)) 1)
- PTGFRN (prostaglandin F2 receptor inhibitor)
- BNIP3 (BCL2 interacting protein 3)
- DCAF7 (DDB1 and CUL4 associated factor 7)
- WIPF2 (WAS/WASL interacting protein family member 2)
- SLC6A2 (solute carrier family 6 member 2)
- TMEM273 (transmembrane protein 273)
- MPEG1 (macrophage expressed 1)
- PCDH17 (protocadherin 17)
- COL4A1 (collagen type IV alpha 1 chain)
- SLC6A6 (solute carrier family 6 member 6)
- STK38 (serine/threonine kinase 38)

Down-regulated or lower (24):
TMEM253, PARP9, SCG2, HMGCL, CCBE1, FER1L6, COL1A2, DPP4, XAF1, COLEC10, TNS4, SAMHD1, LAMA4, RAG1, HPN, SCGB1D1, SGK3, GNG2, ALDH1A3, CDC42EP3, OAS1, PRAM1, ADGRF4, GTSF1

Gene list: GSE208634 1 V 3 DOXYCYCLINE HUMAN
Study: GSE208634
